Organism: Homo sapiens
Source: Harmonizome dataset LINCS L1000 CMAP Signatures of Differentially Expressed Genes for Small Molecules
Set type: small molecule perturbation
Association: gene-small molecule associations by differential expression of gene following small molecule perturbation
Measurement: gene expression by L1000 assay

Increased expression (47):
PSMD2, SATB1, TMSB15A, CD52, FXR1, CD93, MATN2, SLC38A1, CLGN, ARMCX1, PRKCI, GNPTAB, PLAU, PIK3CA, CD34, PXDN, EXT1, PRUNE2, KLHL24, CA2, CD163, NTS, FHL1, SCG5, F2RL1,
PDCD10, VEGFA, AP2M1, NDUFB5, XIST, ARL4C, PNMA2, PAPSS2, ATP2A3, ST18, ITGA3, BEX3, HPGD, CLEC11A, MAP7, POLR2H, PLEKHM1, NPTX2, SCN3A, VCAN, 1060P11.3, RGCC

Decreased expression (58):
ADO, LTF, IFI44L, SPATS2L, FZD7, LAMP1, GASK1B, DEFB1, TMT1A, MAGEA3, ID2, SLPI, RPS11, CYP1B1, KDM5D, DDX3Y, ACSL1, CHPT1, FABP5, ATP6V0E2, FLRT2, C2CD2, INPP4B, MGP, CASP2,
SRPX, GNAS, NAMPT, DKK1, DCPS, AMFR, NR2F2, ARL6IP5, ZNF586, BST2, FGF13, GSN, TGFBR3, FOXC1, TGFBR2, COL9A3, BCLAF1, MX2, EGR3, CTSH, MAGEA12, SET, NBPF10, EIF1AY, GPC3,
SLC43A3, IFITM3, DDX21, DHRS2, PEBP1, SORD, TLR4, MAGEA6

Set: BRD-A56245458_reichstein/C,Aeos substance/C-*s_HEPG2_6.0_h_10.0_um
